Organism: Homo sapiens
Source: Enrichr library RummaGEO DrugPerturbations 2025
Set type: genes differentially expressed after treatment with a drug or compound
Resource: https://rummageo.com/

Up-regulated or higher (796):
AASS, ABAT, ABCA4, ABCA7, ABCB5, ABCC10, ABHD4, ACAA1, ACADVL, ACD, ACP5, ACSL5, ACTC1, ACYP2, ADAM12, ADAM21, ADAMTS1, ADAMTS15, ADAMTS5, ADAMTSL1, ADCY5, ADCY9, ADGRA1, ADGRD1, ADGRG6,
ADPRHL1, ADRA2A, AFF1, AJM1, AKAP6, AKR1B15, ALCAM, ALDH8A1, AMPD2, AMY2B, ANGPT1, ANK3, ANKDD1B, ANKHD1-EIF4EBP3, ANKRD24, ANKRD44, ANTXR1, AOAH, APLP1, APOB, APOL1, APOL3, ARFIP2, ARHGAP24, ARHGAP27,
ARHGAP9, ARHGEF37, ARLN, ARMC9, ARSH, ASAH1, ASPA, ATOH8, ATOSA, ATP10D, ATP1B1, ATP6V1G3, BACE1, BANK1, BBOX1, BCL2L11, BCO1, BEST2, BET1L, BLCAP, BMF, BMP1, BRINP3, C14orf132, C16orf89,
C1GALT1C1L, C1orf185, C1orf198, C1QTNF1, C1QTNF6, C1R, C1S, C3, C5orf46, C6orf89, CA12, CACNA1C, CALHM5, CAPN3, CAPN8, CASZ1, CATSPERE, CBLN2, CCDC146, CCDC160, CCDC186, CCDC198, CCDC9B, CD24, CD33,
CD36, CD5L, CD7, CD99L2, CDH18, CDH6, CDH9, CDK15, CDKL5, CELF6, CERT1, CFAP299, CFAP46, CFAP47, CFAP70, CFB, CFH, CFI, CFTR, CHFR, CHI3L1, CHI3L2, CHIC1, CHPF, CHRNA6,
CHRNG, CHST15, CHURC1, CITED2, CLDN11, CLPS, CMTM3, CNTNAP1, COL11A1, COL12A1, COL21A1, COL22A1, COL26A1, COL27A1, COL28A1, COL3A1, COL5A1, COL5A2, COL8A1, COLEC12, COPZ2, COQ4, CORO1B, CPEB2, CPZ,
CRADD, CRH, CRISPLD1, CROT, CRYAB, CRYBA1, CSF1, CSF2RB, CSRP3, CST3, CTAGE1, CTNNA2, CTNS, CTSA, CTSD, CTSK, CTSO, CTXND1, CXADR, CXCL14, CYB5R1, CYBRD1, CYFIP2, CYLD, CYP2U1,
CYP46A1, DACT3, DAPK3, DEGS2, DENND2B, DEXI, DGLUCY, DHX34, DISP1, DLGAP4, DLX3, DLX5, DMXL1, DNAAF3, DNAAF8, DNAI1, DNAJB2, DNAJB5, DNASE1, DRC3, DSEL, DSTYK, DUSP16, DUSP22, DUSP3,
EDA2R, EDEM2, EEIG1, EFCAB14, EGLN3, ELF3, EMX1, ENKUR, ENOX1, ENPP4, ENTHD1, ENTPD8, ENTREP2, EOLA1, EPAS1, EPHA5, EPHX1, EPYC, ERMAP, ESRP1, ETFDH, EVC, EVI2A, EXOC3, EXOC6B,
F2RL2, F8, FAM110B, FAM13C, FAM178B, FAM53B, FAM78B, FAT3, FAT4, FBXO9, FCGR1A, FGB, FGG, FGL2, FHDC1, FHIP1B, FKBP7, FLCN, FLNC, FMO5, FNIP1, FOLR2, FOLR3, FOSL2, FOXO1,
FRAS1, FSTL1, FUCA1, FUT2, FUT7, FYCO1, GABRB1, GABRE, GALNT12, GALNT18, GALNT3, GARIN1B, GAS2, GASK1B, GBA1, GBP4, GDAP1L1, GDF5, GDNF, GFRA2, GGTLC3, GLI3, GNAI1, GNPTG, GNS,
GOLGA6B, GOLGA6L2, GOLGA8S, GORASP1, GP6, GPIHBP1, GPNMB, GPR137, GPR20, GPX3, GREM2, GRID2, GRIK3, GRIN2A, GRIN3A, GRM1, GRN, GSAP, GSTK1, GSTO2, GTF2IRD2B, GUCY1A2, H1-2, H2AC11, H2AC6,
H2BC12, H2BC18, H2BC21, H2BC4, H2BC5, H3C13, H3C7, H4C15, HCN4, HDAC9, HEATR5A, HECTD2, HECW1, HEG1, HEPH, HERC6, HGSNAT, HIPK3, HLA-DQB2, HLA-F, HLF, HMGCS2, HNRNPC, HPGD, HS3ST3B1,
HSPB3, HSPB8, HTATIP2, HYDIN, ID3, IDO1, IFIT1, IFIT2, IFIT3, IFITM10, IFITM2, IFT70B, IGF1, IGFN1, IGSF10, IL11RA, IL17C, IL32, IL34, IL4I1, IL6R, ILDR2, INSC, INSL3, IQCE,
IQCN, IRAG1, IRF1, IRF2BP2, IRF9, ISG15, ITM2B, JAKMIP3, JPH2, JUN, KANK4, KAT2B, KCND3, KCNE3, KCNE4, KCNS3, KCP, KCTD8, KIAA0825, KIF20B, KIF26B, KLKB1, KLLN, KNDC1, KRT12,
KRT75, LACC1, LAMP2, LAMP5, LBHD1, LDB2, LDLRAD2, LGALS3BP, LGR4, LHX9, LMNB2, LPAR1, LRG1, LRRC15, LRRC27, LRRN1, LRRN2, LRRTM4, LSAMP, LTBP1, LTK, LYST, MAF, MAFB, MAGEA10,
MAGEA11, MAGEH1, MAN2B2, MANBA, MAP1LC3B, MAPK10, MAPK4, MAPK8IP1, MCC, MCHR1, MCOLN1, MEGF8, MEIS1, METRN, METTL21C, MFSD1, MGAM, MGAM2, MGP, MGST2, MINDY4, MITF, MLYCD, MMP12, MMP15,
MMP19, MOXD1, MPP7, MPPE1, MSRB3, MSTN, MTARC1, MTFR1L, MTLN, MTUS1, MTX1, MUC16, MUSK, MXD4, MYH7, MYLK, MYOCD, NABP1, NADSYN1, NAGPA, NAV2, NAV3, NBPF6, NCALD, NCOA1,
NDP, NECTIN4, NEK5, NEK6, NFAM1, NFASC, NFIX, NFKBIA, NHLRC3, NIBAN1, NINJ1, NKAIN3, NKAIN4, NLRC5, NLRP2, NMNAT1, NOL3, NPAS3, NPPB, NPRL3, NPY4R2, NR1H4, NR2F1, NRBF2, NRN1L,
NTF4, NTNG2, NTRK2, NUMBL, OLFML2A, OLFML2B, OR10AD1, OR1Q1, OR2I1, OR2V1, OR5K2, OR7A5, ORMDL3, OSBPL9, OTOGL, P2RX7, P2RY12, P3H2, PAH, PAMR1, PANX2, PARD3B, PARP10, PARVA, PBXIP1,
PCBP3, PCDH10, PCDH12, PCDHA10, PCDHA4, PCDHB1, PCDHB13, PCDHB9, PCSK5, PCSK6, PCYOX1, PCYT2, PDCD1LG2, PDE4DIP, PDE5A, PDZRN3, PDZRN4, PEAK1, PGAP3, PGBD5, PGM2L1, PHACTR1, PHACTR3, PHF24, PHPT1,
PI3, PIGU, PIK3C2B, PKD1L1, PLA2G4C, PLAAT4, PLB1, PLBD2, PLCD3, PLCD4, PLCL1, PLEKHA6, PLEKHH1, PLSCR4, PLXNB2, PLXNB3, PMEL, POSTN, PPARD, PPFIBP2, PPIC, PPM1L, PPP1R12B, PPP1R3C, PPP1R3F,
PPP2R2B, PPP2R5B, PRDM11, PRDM16, PRDM7, PRKD2, PROK1, PROS1, PRRG1, PRUNE2, PSG4, PSG9, PSMB10, PTEN, PTGFR, PTPRZ1, PTX3, PXMP4, RAB11FIP5, RAB3B, RANBP3L, RARB, RASGRP3, RBM5, RCAN2,
RCBTB2, RCVRN, RELN, RETREG2, RGS1, RHOJ, RHOQ, RIC1, RIMBP2, RIN2, RNASE1, RNF222, ROBO2, ROM1, RORA, RPL10L, RRAGB, RRM2B, RSPO3, RTL8C, RXFP2, SAMD5, SBSN, SCN2A, SCN4B,
SCPEP1, SCUBE3, SDK1, SDSL, SEC14L5, SEC31B, SELENBP1, SELENOM, SEMA3C, SEMA3D, SEMA6D, SERPINI1, SESN3, SH3BGRL, SHISA5, SHOC1, SHTN1, SIAE, SIK3, SIPA1L2, SLC22A9, SLC23A1, SLC2A6, SLC2A9, SLC35B3,
SLC37A2, SLC38A10, SLC38A4, SLC38A7, SLC39A13, SLC46A3, SLC5A2, SLC6A12, SLC7A8, SLC9A9, SLIT3, SLITRK3, SMIM10, SMPD1, SMPDL3A, SMTNL2, SNCAIP, SNX19, SOD2, SORT1, SOX4, SPACA7, SPAG9, SPI1, SPMIP1,
SPOCK2, SPSB2, SPTBN5, SPTSSA, SQOR, SQSTM1, SSBP2, SSC5D, SSR4, SSUH2, ST6GALNAC5, ST6GALNAC6, STARD13, STAT2, STAT6, STEAP3, STIM1, STK32A, STON2, STX4, SUMF1, SVEP1, SYBU, SYK, SYNC,
SYNGR1, SYNJ2BP, SYPL2, SYT12, SYT2, TACSTD2, TAPBP, TAPBPL, TAX1BP3, TBC1D17, TBC1D20, TBCEL, TBCK, TCEANC, TCTA, TDO2, TEK, TENM4, TFAP2A, TGFB2, TGFB3, TGFBR2, THSD7A, TIMP2, TLL2,
TLR3, TMCC2, TMEM100, TMEM127, TMEM175, TMEM176B, TMEM185A, TMEM198, TMEM229A, TMEM253, TMEM59, TMTC1, TMUB2, TNFAIP1, TNFAIP3, TNFRSF10C, TNFRSF9, TNFSF14, TNFSF4, TNS3, TOM1, TOX, TP53INP1, TP53INP2, TP63,
TPRA1, TRAM1, TRIM22, TRIM54, TRMT9B, TRPM6, TSPAN15, TSSK4, TTC9B, TTLL6, TTYH2, TXLNB, UAP1L1, UBA7, UBD, UBL3, UPK2, USP17L7, USP2, USP49, VAMP8, VAV3, VCAM1, VGLL3, VIT,
VN1R1, VPS39, VPS45, VTCN1, VXN, WASHC2C, WBP1L, WDR81, WNT4, WWC1, ZAP70, ZBTB25, ZBTB4, ZBTB7B, ZCCHC14, ZEB2, ZFYVE1, ZMAT3, ZNF211, ZNF219, ZNF224, ZNF233, ZNF266, ZNF404, ZNF425,
ZNF429, ZNF470-DT, ZNF503, ZNF525, ZNF528, ZNF536, ZNF561, ZNF570, ZNF629, ZNF652, ZNF655, ZNF703, ZNF75D, ZNF790, ZNF844, ZNF862, ZNFX1, ZSCAN16, ZSCAN20, ZSWIM1, ZSWIM8

Down-regulated or lower (1312):
ITGA10, DTD1, MCM8, NPM1, BARD1, SRPK1, FBXL19, CORO2A, NSD2, ARHGAP32, IRX5, CCDC43, UBASH3B, EMP1, SFI1, RPL11, SAAL1, BMP8B, MCM7, RSL24D1, PDCD2L, CHEK2, NEK2, FANCL, GFM2,
VRK1, VDAC2, SCG2, GATAD2B, LDHB, TBC1D31, CD96, P2RX5, REXO5, CENPF, MRPL37, WDR18, GRAMD1B, LPCAT2, KDM1A, FRMD4A, ZNF395, SLC1A5, STPG1, TESC, MED30, EFL1, FOXC1, DPY30, RPL23A,
ADNP2, HAUS1, EDEM1, PPA1, SLK, TYRO3, NOCT, FRMD4B, SPIN4, TSEN34, C1orf35, NLE1, NF2, EIF2B3, WSB2, ARMC10, ATIC, MRPS10, PRKCD, SAV1, CRLF3, RACGAP1, GAPDH, GFPT2, ATAD5,
MRM3, PAK4, MICU2, ENO1, PSMG2, NTRK1, MCM10, DHDDS, STARD4, RAD21, ANAPC10, PSRC1, FGFR3, WNK4, MAF1, ITPR3, DIAPH2, TMEM158, SSX2B, CHD7, SPINK4, EME1, PPARG, E2F1, KCNMA1,
CDCA4, FAF1, S100A11, ARL6IP4, CDC16, C3orf70, TMSB10, BTG1, ZEB1, CTDSPL, ST3GAL4, MZT2B, EYA1, ATP5MC2, FXYD6-FXYD2, CTHRC1, ZNF90, DARS2, TPX2, STX1A, RNASEH2A, FXYD5, RPA3, RABGGTB, MRPS2,
SEPTIN11, SPATS2L, CCDC18, KARS1, MSH3, GPR3, HNRNPA1, DVL1, ISG20, LRIG1, RCOR1, ASPM, MRPS6, EXOSC8, TK1, GNAS, CHD1, PITPNC1, MAP2K3, RPLP1, RPL39L, KCTD3, ALKBH3, PAGE1, TMTC4,
OSBPL10, CSNK2A2, EXOSC9, SMARCB1, CDC42BPA, PPP1R14C, DYNLT3, NFXL1, MELK, SNRPA, NMRAL1, N4BP2, MCU, NCAPD2, GTF2F1, HMCN1, SYAP1, CHCHD6, STAMBPL1, DAND5, CASK, LAPTM5, RFFL, AEBP2, CCNH,
GTF2F2, PODXL, NUP160, AURKB, FAR2, SENP1, CHSY1, MUC5AC, SFXN1, SSRP1, SCARB1, CKLF, CNTRL, RAD51, PRELID3B, GART, MBL2, TMCC3, SLC38A1, CCNB1, THSD4, MRPS5, TFF2, RTEL1, FARSB,
NUP54, PRRC2A, FOXD2, FBL, UBA6, MIA, SLFN11, SH3RF3, RAD54L, SERPINB5, OR5J2, MIS18A, GSTO1, B3GNT5, PRKAR1A, RNF126, HPDL, SNRPB2, SMARCD2, RASA2, EZR, RPS3, RAMP1, MRPL42, MAFF,
PDHA1, MCL1, RPP21, ENTPD6, PLCG1, NAE1, HMGB2, ST3GAL2, PTPRF, POC1A, TOP1, FN3KRP, USP4, PAICS, GRID2, HNRNPUL1, HOXA3, ACLY, MCM3, MRPS22, POLR1E, FRMD8, ANP32E, KIF15, ANLN,
PPP1R18, LHX1, PKN1, SRP72, SLC1A1, IL33R, IRX4, SPAG5, NRM, MDFIC, RELL1, C4orf46, DUT, NT5E, AMOT, XRCC2, TAF9, CIB2, KLHL8, METTL9, DENR, MOK, BIN1, CD55, R3HDM1,
KIF14, DCPS, RTN4, ZNF532, PDPK1, SHROOM2, MFHAS1, GPD2, TPP2, CNOT6L, CAB39, PGCKA1, PXDC1, CETN3, INAVA, SLC14A1, SLC25A15, MSANTD3-TMEFF1, RAD51AP1, UBE2M, EIF1, NOD1, SIAH2, SLX9, ZNF721,
HIVEP3, SNAI1, LIN9, E2F8, SPRYD7, EBF3, MAD2L2, ST3GAL5, SKI, MAPK9, PPP1R16B, CYP51A1, SNRPD2, TOP6BL, PMF1-BGLAP, FAM20C, GRPEL2, RASSF8, CCDC59, TXN2, NUCKS1, SERPINE2, MFSD2B, BCL7A, UBE2E3,
APEX1, HOMER2, FASN, CDC45, CEMIP2, OSBPL6, SORCS1, SFXN2, HIPK2, LPAR3, MAPKAPK3, RPL38, SFRP1, IER3, GTF2E2, LRRIQ3, SSX2, DTL, CHMP2B, GTF3C5, NSA2, RPS6KA3, CNOT10, MTREX, FAM111B,
ATAD2, PRKCI, NUF2, STXBP1, NELFE, GNAQ, TBC1D8, RPL36A, RAB33A, TUBB, PSMG1, NELFA, PPA2, APLP2, INTS14, MALT1, CUL4A, TROAP, PAQR4, ENTPD5, HMGXB4, EPB41, TTK, WDR76, RGPD6,
ZPR1, RPL7, HOMER1, SIRPB1, SRC, CENPE, HES2, MMP16, IL27RA, ALX1, ACSL3, LSM2, NACA, CENPK, ACTN1, PLK4, EIF3M, UBN1, VTA1, MRPS31, MRPS16, ZBTB12, LPIN2, KIF20B, AARSD1,
TNFRSF21, B4GALT3, CDKN1C, S100A13, ZGRF1, DUSP4, NUP43, IFNGR2, CNTNAP3, CNTNAP3B, AVL9, DMRT2, CDK14, KIF18A, PHLDA1, LYPLA1, SLC43A3, PPIE, TGM2, MMADHC, FDPS, NIPAL1, FANCD2, SIX4, WIPF1,
CWC27, FBXO27, ERRFI1, POLE, FTSJ1, DOK7, KHDRBS1, PIK3CA, REEP4, TAF7, STAU1, MNX1, ZBED4, PAFAH1B3, GSTP1, GPHN, BTN3A3, MYEOV, BRCA1, CARM1, PALM3, MYH15, SLC5A3, RPAP1, TIMP3,
UVRAG, EBPL, MRE11, CAMK4, PTPN2, POLD3, IL13RA2, BUD31, RAP1GAP2, NEIL3, C5orf34, NRTN, SCOC, ZNF217, NCAPD3, RPS17, RBBP9, GLRX3, RHEBL1, AIDA, POLR3G, HRNR, CTNNB1, MRPL36, CCDC88A,
TSC22D1, STK17A, MDH2, CEP120, RTN3, RABEPK, CKS1B, CCNF, AGO2, TMEM200B, RAI1, ART3, ADSS2, GSK3B, AGPS, FOSB, CRYBG1, IL11, TM4SF1, UNK, GRID1, CPSF4, DLST, GRM8, SF3B3,
STK39, FIP1L1, NCAPH, CDC25C, TP73, MRPL9, FAM161A, CNTLN, EIF4H, RPL21, C18orf54, POLA1, MEOX2, ANP32B, FCER2, FANCC, NHSL1, VDR, KIF21B, SKA1, SPMIP3, MZT2A, GINS2, HOXB2, CLMN,
LSM12, PPP2R5D, PKMYT1, LRATD2, VPS72, POU2F1, TKT, JAG1, TERT, TIPRL, ABTB2, BOD1, MIER2, CKAP4, SGO1, LEF1, UNG, LDLR, EYA4, BUD13, CENPU, C1orf74, CEP72, MAD2L1, AMIGO2,
MRPL40, TCF12, FST, SPC24, EEFSEC, EGR3, AXL, HPCAL4, SKA2, TPD52, PEX14, RSL1D1, TET1, SH3TC2, ETFB, NUDCD2, FKBP3, PDE6D, PFKFB3, MAP2K2, TAGLN3, ECT2, YDJC, LGALS1, FANCE,
BUB1B, SLC25A3, NBPF10, PPWD1, CTSE, CASC3, ANKRD63, KMT5A, ETFA, ITGB5, CSTF3, SNX10, GINS4, MTAP, STK10, YWHAE, PRMT3, SPIDR, SLC26A4, BIRC5, PRMT5, TRIB2, CDT1, ZCCHC8, UHRF1,
ARNT2, ACAD9, CKAP5, SNX30, CTLA4, SIX1, DAAM2, FARP1, ELFN1, GOLGA4, FANCI, MMS22L, S100A6, NAA25, MICAL3, STT3B, ITGB3, DUSP12, PRIM1, MTFR1, THAP4, CLPP, COL2A1, SLC7A1, PLP2,
EIF3C, BCAR3, EXO1, FAM3C, GPSM2, ZNF93, CLDN34, PRDX5, ASH2L, DHCR24, ATXN2L, CDCA7L, INTS4, WASF2, CDK2, RPS27A, QRFPR, DFFA, PRRX1, RBMX, NUP210, GUCD1, ADSL, SLC20A1, PELI2,
SMYD5, MYL6B, MTSS1, WDHD1, INPP5F, UBA2, SLCO4A1, OAZ1, NPM3, AK4, PNPLA3, FADS2, AHCY, GMDS, CYP27B1, CEMIP, BRD4, PTP4A2, MFAP2, CCND1, NPPC, KNOP1, KBTBD2, CNOT6, DHTKD1,
TMC7, MALSU1, SLC24A3, DLGAP3, CCDC171, KIF4A, CDKN3, PPM1E, NT5C3A, DNA2, UBE2J1, TFPI2, KLHL23, RPL36, EZH2, RYK, DLAT, TMEM244, SNW1, CMTM6, SH2D1A, MUSK, PTP4A1, CHEK1, PSIP1,
TLR4, PMAIP1, MLLT1, RTL1, TBCA, COX5A, DEK, TBL1X, PEMT, TGFA, CTNNBIP1, FCHSD2, NDUFB4, CDC25B, TINAGL1, WEE1, WWP2, MRPS35, CENPC, THYN1, HELLS, MYO19, EXOSC7, LRIG3, ERFE,
FASTKD4, TRIM65, CDON, SH2B2, PXDN, SOCS6, ATOX1, PLS1, CENPH, HDGF, BRIP1, KCNN4, KNTC1, HMGA1, TTL, RPS2, TBXAS1, CLDN4, GMPS, MYH10, GNE, GRK2, TMEM106C, C9orf40, LONRF3,
CASP8AP2, ALG9, TAF6, SLC2A3, BUB1, KIF2A, SPRR2D, MOSMO, NCAPG, KIF22, STK40, MSANTD5, RPS6KA1, SARS2, MCUB, UQCRH, POLR3D, KLF12, UBA52, UCN2, DDX19B, SDHB, CHAMP1, DLGAP5, TMT1B,
C21orf58, SYTL5, INTS6, IMMT, PEF1, ZNF831, FOSL1, MRPL30, RNF26, PPDPF, ARPIN-AP3S2, KCNH8, LMNB1, ZFP69B, IER2, KIF1A, PCNP, CDCA7, IGSF3, CTBP2, MRPS30, PJA1, ACOX2, HDGFL3, SPATA31A1,
UNC13A, PTCH1, SLC19A1, CPNE1, LRP8, ZNF670, IPO7, EIF1B, PTTG1, CDK2AP1, IQGAP3, ITPRIPL1, CYP27C1, MZT1, PRPS2, PLIN2, HHEX, CCT8, CCNC, ARHGAP11A, GALNT6, B4GALT2, FREM1, E2F2, PATL1,
HMGA2, RPS19, SH3BGRL3, PFKP, PAIP1, ASPNAT, MCTP1, THOC7, PTPN9, VIM, ZIC2, WASF1, NPRL3, U2SURP, NASP, TFAP4, TNFRSF10A, PIAS3, KLHL2, ARHGEF39, HINT1, MTIF2, DNAJA3, DSN1, RMI2,
THEM4, SPRY4, PRPF38B, RUMY1, XPO7, POU3F2, SSH1, BORA, ZFP36L2, VAT1L, DOCK4, NDUFB8, MBNL3, LRPPRC, ABCA10, NEDD4L, TMA16, NOTCH2NLB, DAZAP1, SPRED2, CDC42EP3, CCDC25, REXO2, RFXANK, MSMO1,
OPRD1, SHROOM1, CHLSN, SPC25, UAP1, SUSD5, ETV4, MAP3K14, ITPRIPL2, DEDD, DYNC2I2, ALDH7A1, MAP1S, IRX3, MEX3C, METAP2, TNNC1, ESM1, KCTD15, CALB2, CT45A5, POLD1, MCM4, MAMDC2, RHPN2,
PRMT2IP, ANO1, RRM1, CLIC6, RASSF3, DOCK5, CLNS1A, NFKB1, PXYLP1, NDE1, RGS17, PTPN3, CENPW, GFPT1, TAMM41, ALAS1, SWAP70, ELOVL6, HIP1, MTHFD1L, RFC3, RNF103-CHMP3, GJB1, CENPA, XPOT,
TBC1D1, RUMY3, BAIAP2L1, PI4K2B, SUMO2, MOB1B, RNF168, DYNC1LI1, USP28, KNSTRN, CDK8, ANP32A, MRPS9, PARP4, IRF2BPL, ZNF593, NARS2, SIRPD, TSPAN14, ADRB2, PSMB7, PARVB, IGF2BP3, ACTN4, BNIP1,
CBR3, EIF3A, RUMY4, DHODH, IL19, SNRPA1, RPL8, IPO5, POLR2I, NDRG1, SLC25A5, ZBTB38, RAP2A, MOCOS, FZD8, DNAH9, TIMM17B, RTTN, SMYD2, TWF2, MND1, CEP41, KCNA3, PIK3CB, UBE2S,
EIF2S2, KIF11, NOAZFP, RPL36AL, COPS4, ADGRE2, HAPLN3, EIF4A1, CSNK2B, LOC102724023, PCLAF, SLX1A, NQO1, SMCHD1, KATNB1, PTMS, PTBP3, MPHOSPH9, ADGRF1, PDP2, NONO, RFC2, NSMCE2, TCF7L2, MRGBP,
PRMT1, EIF4EBP1, ZC3H14, DHFR, NBPF14, GRSF1, CNKSR2, NPAS2, SUPV3L1, FERMT1, FAM169A, PCID2, NUP205, TPGS2, ACAA2, UIMC1, FAM216A, DIAPH3, ZXDC, CELSR1, RPS15, CEP152, PLK1, PKN3, FGFRL1,
SH2D4A, GALNT14, PHC2, ACD, TSPAN13, TMED8, MSH2, SMAGP, CKAP2L, ECI2, SINHCAF, SEPTIN9, FAM222B, HR, FMNL2, CDC14A, CEP55, SLC4A7, PYGB, HOXB8, COA1, ARHGAP12, HPCAL1, YEATS4, OTUB2,
MAML3, MRPS15, SNX5, ARHGAP19, RANGRF, ALMS1, SLC35G2, SEPTIN3, PKP4, ATP13A2, SERTAD4, DENND1A, ACTG1, UGP2, HJURP, PHF19, CBL, WDFY2, MANSC1, LIN28B, SOWAHC, ZNF618, TIMELESS, RPL14, KIAA0040,
RPS7, FAM9B, RPL6, UBALD2, APOBEC3B, MCM6, RBPJ, PRKAR2B, DHRS13, METAP1, TADA1, LRP12, TMSB15B, NFIB, RAD18, ABHD17C, RGS19, VASP, LY6K, SYNGAP1, PWP1, FBXO43, UPP1, NIBAN2, HOXC4,
TRIB1, SH2B3, TIMM50, STOML2, RPS8, RPL32, DNM1L, LAD1, RNF157, SHROOM4, NECTIN4, SMARCD1, PHB2, RAB34, RHNO1, NEDD4, KIF3C, RSAD1, SLC18A1, C17orf75, CCT4, NCAPG2, ACOT7, PBK, DUSP6,
HAUS2, CREM, CIZ1, CHAF1B, OLA1, FGFR1, FSD1, HS3ST1, EEF1E1, HMMR, SOX11, RTCA, MSH6, ECE1, PLPP2, SLC35A3, ZNF695, EIF2B2, RPL19, CTNNBL1, DRAP1, REG1A, MTHFD1, SPRY2, NDUFAF2,
HASPIN, NTAN1, KIF2C, FOXK1, CHRAC1, SNTB2, PLAUR, RPL37A, PHLDA2, TRAP1, BLM, ATP1B3, CLDN5, NDC80, TRAF3IP2, USF2, LARP1B, RNF125, DCBLD2, TGIF1, SLC25A21, ETV5, GRK5, HSD17B11, GPRIN1,
MEIOSIN, SLC26A2, RPUSD3, CARD10, COX7C, USP53, FGFBP1, MRGPRX4, CORO2B, COTL1, CLIC1, ELMO1, MEX3A, HDGFL2, TBC1D30, MFNG, MYO5A, IMPA2, PPM1F, RPL5, AKR7A2, COASY, SETD3, PDIK1L, PVR,
MDFI, NKX2-5, STMN1, MPP4, YBX3, SLC3A2, MTX2, NSMCE4A, SERPINF2, RPSA, QTGAL, LRRFIP1, ANXA1, HOXA4, MRPS18B, HDAC2, UBE2T, PPP1CC, EXOSC2, ZNF385A, AMOTL1, DEPDC1, PRKAA1, SH2D2A, RUVBL2,
EWSR1, KIAA1549, SHROOM3, GNG4, ACSL4, PAXIP1, CCNB2, RPL35A, OGDH, RPS24, CT45A7, TSEN15, SCLT1, TOP2A, ETNK1, RCAN3, CARD19, TMEM237, USP32, ARL6IP6, STK24, ADH5, PLA2G7, SMC3, POLE2,
GJB3, AUNIP, ZMYND8, TIAM1, EMP2, RPUSD4, CEP85, MTX3, HAUS5, PET117, RFC4, DCP1A, METTL26, CACHD1, MVK, CIAO2A, PRR11, USP48, FAM86B2, MRPL3, GLO1, ZNF860, COL4A2, FYTTD1, L2HGDH,
FSCN1, ARPP21, NUS1, SLC7A11, PRC1, C5orf58, ZDHHC20, MCM5, PLCL2, NUSAP1, GGCT, REPS1, TFB1M, STK35, HADH, FGF13, PIM3, FXYD7, ZBED2, PLEKHB1, ATP5F1E, APOO, MCIDAS, MYB, MYO1E,
HAPLN1, TFAP2C, PFDN2, DDI2, COL13A1, ITPRIP, PHLPP1, VDAC1, ASAH2B, RALY, CCSAP, SMARCC1

Gene list: GSE152699,GSE152723 3 V 2 VEMURAFENIB HUMAN
Study: GSE152699, GSE152723
